# PCSK9

Organism: Homo sapiens
Source: Harmonizome dataset LINCS L1000 CMAP CRISPR Knockout Consensus Signatures
Set type: gene perturbation
Association: gene-gene associations by differential expression of gene A following perturbation of gene B
Measurement: gene expression by L1000 assay

proprotein convertase subtilisin/kexin type 9. This gene encodes a member of the subtilisin-like proprotein convertase family, which includes proteases that process protein and peptide precursors trafficking through regulated or constitutive branches of the secretory pathway. The encoded protein undergoes an autocatalytic processing event with its prosegment in the ER and is constitutively secreted as an inactive protease into the extracellular matrix and trans-Golgi network. It is expressed in liver, intestine and kidney tissues and escorts specific receptors for lysosomal degradation. It plays a role in cholesterol and fatty acid metabolism. Mutations in this gene have been associated with autosomal dominant familial hypercholesterolemia. Alternative splicing results in multiple transcript variants. [provided by RefSeq, Feb 2014] (NCBI Entrez Gene Database, 255738)

Increased expression (250):
PCNA, RPS4Y1, UCHL1, CSTA, EIF1AY, CRIP1, ATF3, MSMB, SCNN1A, BLTP2, GALNT3, TLCD3A, INHBA, KDM5D, MPO, PAK1, TP53I3, MYO5C, CCN2, TFF1, GNPTAB, AREG, DDX3Y, RAB11FIP1, CDS2,
LY75, TUBA1A, SPON1, LMCD1, TSC22D3, LRRFIP1, BPGM, DSTN, BLNK, MGP, SLC44A4, RARRES1, CRYBG1, SCGB1A1, ITM2C, DLST, ZYX, BCR, GALNT14, PANK2, NOP56, BAMBI, CENPU, AEBP1, FOXG1,
MZB1, IGLL1, CGRRF1, MARCHF2, ZFP36L2, MMP9, SPINT2, DRC9, MREG, SLC35A3, ESRP1, INAVA, COL11A1, NEBL, H2AC6, CYP4B1, CSNK2A1, LXN, SLC5A6, RASA4, ALDH1A1, SORL1, DYRK4, RANBP9, TASP1,
ACTN1, DLD, TSPAN1, AKTIP, CYP1A1, NME4, TSPAN13, TMX4, IARS2, CEP68, FLT3, MSMO1, LIPT1, CA12, PALLD, B4GALT6, CCT6B, SPARC, S100A14, AHCY, IGFBP2, STK26, CCND2, BHLHE41, MMP3,
SH3YL1, RHCG, ATRN, CLEC11A, HILPDA, PIP5K1B, MMP10, IL1RN, DAXX, SYBU, SLC4A1, EIF5B, FLNA, REG1A, C1QTNF3, ISG20, MMP12, XK, JAG1, HBD, SLC15A2, MYB, CLDN8, SIRT3, SCRG1,
CEACAM5, ECPAS, GCA, SPOP, TFDP2, TXNDC9, TRIM22, ANXA3, UBE2L6, STON1, CETN2, CHPT1, VWA5A, YBX3, ZNF185, CLTB, LYZ, EMP1, OLFM4, SELL, ZNF165, FBXW7, AGTPBP1, SMYD2, EGFL6,
ERAP2, MUC2, C3orf52, MLF1, HSD11B2, BUD31, CLMN, URI1, CD9, HSPA2, TNIP1, CPA3, KRT5, TADA2A, LEFTY1, RGCC, TNFAIP3, ACKR1, DNTT, CLDN10, RAB25, MYO5A, TCN1, FERMT1, KRT13,
LGALS3, KLHL21, MUC5AC, CLCA4, RASSF2, ADIRF, UNC119B, KIF2C, AGR2, CSGALNACT1, AHSP, IDH3B, BTG2, CYFIP2, ARHGAP26, DAAM1, IRF6, ZNF107, AMZ2, CHRDL1, TNFAIP6, RBM34, LRRC23, ID4, CXCL8,
GNAS, TMEM100, SNRPB2, GSPT2, PRRG4, GABARAPL1, NBEAL2, MXRA5, PTEN, CCP110, HEBP2, ALDH3A1, AOC1, USP46, TNFAIP8, OSER1, GADD45B, NME5, RAB11A, TMEM230, RXYLT1, SELENOP, ZNF184, EGR1, JPT1,
ANXA2P2, SEPTIN6, LY6D, TENT5C, PAN2, MNS1, AREL1, HSPB1, POLI, EAF2, NADSYN1, COPS7A, STK38L, DHRS9, RNFT2, NFIL3, TM7SF3, TYMS, VOPP1, PRR5L, RCAN1, FGFR1, PHF20, ALDH5A1, STEAP1

Decreased expression (250):
RTN2, DNAJA3, XIC, DLK1, RB1, RHOBTB3, CX3CR1, MEF2C, S100A4, SLIT2, LUM, MYBPC1, REEP1, HNMT, ARNT2, ANPEP, FST, MMP2, C4BPA, SERPINA1, TWIST1, ABCC3, DCLK1, C3, MEIS2,
HSPA1A, MYL1, CDCA4, CDKN2A, TTN, FBN2, GPC3, ADCY9, HOXA10, KRT23, CXCL14, DPYD, CTSH, MEST, TFPI, MYBPC2, WNT5A, IGFBP1, TNNC2, TNNI2, CGA, TPBG, IGF2BP3, DKK1, LY6E,
IRS1, FBP1, SMC1A, SNAI2, DIPK1A, TDO2, PIEZO2, ISG15, MET, NAV2, RBFOX2, TMSB15A, CKM, CHST15, NRCAM, MAF, EIF1AX, AKR1C3, HABP2, ACO2, LAPTM4B, SCGB2A1, NRIP1, TYMP, GRIA2,
IKBKE, PLPP3, DYNLL1, KCNJ2, TNNC1, DLX5, DAB2, KLHL41, F13A1, TNNI1, HMGCS2, NPM3, CCNL2, CHST1, TIMM22, RPS6KA5, HPGD, GABRE, SNX7, SHOX2, SERPIND1, SLC75A1, APOC3, HSD17B11, ZBTB38,
ITPR3, AMIGO2, NELL1, MYL2, AURKB, CD164, HSD17B2, TGFBI, SLC47A1, ATP6V0A1, NECTIN3, MYOF, PRSS21, MB, DMD, PRAME, LUC7L3, RDX, CLEC2B, PLEKHA5, BIN1, NCAM1, FZD10, MYOT, OSMR,
P3H2, LOXL2, HAMP, GGTLC1, ACADVL, MPRIP, CBS, FRS2, COLEC12, MLLT11, MTRR, TGOLN2, VSIG4, LOX, CD14, ABCB4, CPM, NR2F1, MYL11, NNMT, ZIC1, CYP2A6, NID1, PLOD2, CSF1R,
ABCC4, ACP2, HDAC1, ERBIN, CEBPB, LGALS3BP, COL4A5, CADM1, PMP22, PLEKHM1, AHR, TMEM176B, BST2, CCL8, SUB1, STARD13, VEGFC, TMEM158, GGCX, DNMT1, CBX1, GNG11, SLC16A1, ALB, SCUBE2,
C9, DDR2, NIT1, PDP1, PDZRN3, IL17B, TBX3, MCCC2, MKNK1, HMG20B, GPR37, CRP, SDHAP1, PLAT, MOK, HOXB2, OPHN1, BMI1, MFAP2, CD36, BSG, DOCK9, PLA2G4A, ISL1, SFTPB,
PUDP, PDE4DIP, GGT1, SDHA, ZEB1, NAV3, RGS16, RNF167, CYP2B6, SCARB2, KRT17, RNPS1, LPCAT1, AKR1B1, COL3A1, ENO3, BCAR3, CHP1, WSB1, TENM3, SLCO1B3, C2, AKR1C1, ITM2B, RBMS3,
MYOZ2, ADGRF5, AKR1C2, RXRA, C3AR1, CPS1, HHEX, APOB, ABCG1, SCGB1D2, HEY1, ACTA1, CD302, PRKAR1A, BASP1, MOXD1, TSPAN4, TGFB1, RGL1, ANXA1, DNAJB6, EPHX1, TMED5, FOXF1, TPM3

Link: https://ncbi.nlm.nih.gov/gene/255738
